# SHISA5

Organism: Homo sapiens
Source: Harmonizome dataset LINCS L1000 CMAP CRISPR Knockout Consensus Signatures
Set type: gene perturbation
Association: gene-gene associations by differential expression of gene A following perturbation of gene B
Measurement: gene expression by L1000 assay

shisa family member 5. This gene encodes a member of the shisa family. The encoded protein is localized to the endoplasmic reticulum, and together with p53 induces apoptosis in a caspase-dependent manner. Alternative splicing results in multiple transcript variants. [provided by RefSeq, Jan 2013] (NCBI Entrez Gene Database, 51246)

Increased expression (250):
CXCL12 S100A9 MX1 DNMT3A IFIT1 HERC5 S100A8 ARID4A LCN2 PDZK1IP1 IFI44 CXCL14 OAS1 IFI44L IFIT3 ISG15 CEP15 RSAD2 PI3 S100A7 ANK2 TNIP1 XAF1 MAL PEG3
G0S2 LGALS3BP RRAGD OLFML3 ARMCX1 PLS3 IFITM1 GAS1 UCHL1 SRPX CXCL8 CFI TUBB2B LGALS13 THBS2 MX2 PNMA2 SNCA CRABP2 NREP TMEM45A IFI27 DHCR24 IFITM2 GPX3
DCN PITX3 PROM1 SLPI NIBAN1 ECM1 RNF144A THBS4 OAS2 CRABP1 CD200 NPTX2 JPT1 BEX4 FGFBP1 CXCL1 ACTA2 ASS1 DPYSL2 SVIL PDLIM2 SELL LAMP5 HERC6 SERPINE2
P3H2 SFRP1 ZDHHC6 MOXD1 PTGIS PXDN IL1RN C7 SALL2 IFITM3 NSG1 ADD3 ITGAM ACAT2 FXYD6 ADGRL2 FMO2 BAMBI SSPN XPO7 CELF2 PPP1R3C IFIT5 SFRP4 CLTB
CLDN10 CSTA ATF3 PRELP CHRDL1 S100A10 MSRB2 CCN5 SP110 CEACAM1 FHL1 TP53I3 KLF2 PDGFRL OAS3 LCP1 AEBP1 OASL FBLN5 TADA2A RGS4 ACAA2 SORBS1 FAR2 ALOX5
TMSB15A FST SYNE3 S100A12 FABP5 CSRP2 CD300A IFI6 SORBS3 SPARC MFAP4 CLIC5 PGAM1 TRIM22 FAM171A1 DEFB1 CCL20 PCOLCE TWIST1 ANXA6 PFKFB3 TRIM29 AK4 CCNG1 PCSK1N
SERPINB2 CDH2 OPTN TCEAL2 MAOB BBOX1 IRF7 S100A14 TCN1 AOX1 LST1 CXCL6 PYCARD CDH3 ASPN IL32 ABCA8 SMAGP CEACAM6 LMCD1 TFF1 TNS1 TSPYL5 LY6D CRYAB
KRT5 LPIN1 CALML3 LTB SERPINB1 CFB HSD17B7 MDFIC TFPI2 SERPINH1 DNTT DACT1 TUBA1A VCAN GOLGA8H TARP DPYSL3 CASP10 MFAP2 MN1 QPRT CD3D RBKS DHRS9 CETN2
PLK2 LY86 TSPAN7 ADIPOQ GSTA4 HPGD POLR2D ICAM2 IFIT2 ALDH1A3 PELI2 MT1E TM4SF1 PRKCQ MAP2K5 H1-10 TPM4 SC5D LZTS3 TSPAN3 RIGI TAGLN ADH1B PPL PLBD1
SCPEP1 FZD4 SLC43A3 SPRR1B POLR2I HTRA1 IL2RG TDRD7 MYL11 ISG20 NID2 FLNA PPP1R1A PDLIM3 AKAP12 BIN1 CARHSP1 FADS1 RARRES2 FXYD1 ID4 CEMIP SPRR1A BEX1 MYCN

Decreased expression (248):
TM9SF3, GAPDH, MAP7, MET, ADAMDEC1, ZBTB38, CD40, NEAT1, ARNT2, CPS1, MAGEA3, ADAM9, CLU, GRIA2, RGCC, RAB40B, CD163, CHN1, GNA11, SCARB2, MAN2A1, ALCAM, CXCL9, PLA2G7, NAA15,
BTBD3, KIF5B, USP7, GPM6A, AMDHD2, ENPP2, POLG2, GCLC, FOXF1, ABCG1, MMP12, FUCA1, SSX1, FTH1, UGT2B17, UXT, KLF5, ITGA6, MTCL1, BAD, RGS13, SOX9, ERBIN, GPR88, ALDH1A1,
PRSS21, SYNGR3, TMEM259, EFR3A, PLPP2, TNFRSF17, SFTPB, KRT81, SCRG1, DOCK9, CPA3, PAX5, SIRT3, ZNF395, PUF60, HCRT, TGFBI, BRD2, BRD4, KRT7, BIK, C1QA, SLC26A2, PIP, SHC1,
SNX13, H2AC8, SLC7A11, NBPF10, MRPL12, TBL1XR1, C1QB, HMGCS2, CTTN, ADAM28, SMAD6, SLC26A3, KRAS, PLPPR1, LRRC31, GALNT7, MAGEA12, MRTFB, GLUL, VWF, RELB, CSF2RB, CD1E, SAC3D1, MAGEB2,
PBK, EPAS1, TPTE, CXCL13, EZR, PAQR6, ARL4A, PHACTR2, PAWR, TMEM106B, ING2, SH3BGRL, TPSAB1, EREG, EIF2S3, MID1, EIF4G1, BCAS4, TOX3, OSBPL10, CHIC2, PAPSS1, TENT4A, LIMS1, DHRS11,
IL18, SH3GLB2, SLC30A10, ANO10, PEX5, HDHD5, CLCN3, SNX11, HNMT, SEH1L, CIAO3, PFDN2, GRB14, REPIN1, CCDC47, SI, HIPK2, POU2AF1, ID1, PDPK1, ATP9A, MEST, UPK1B, ZBTB35, OFD1,
GFAP, XK, APOLD1, THAP12, TPD52, UBE2S, PPFIA1, MARCHF6, CLCA1, CXCR5, NCAN, CFHR5, IKBKB, UGT2B4, TBC1D12, TWF1, ZNF12, MICAL2, DSC1, GPR37, FOXF2, PRMT3, TSC22D1, FEM1B, KCNN4,
MICAL3, TKTL1, KRT20, PTCH1, HNRNPR, ENTPD1, PLPP3, PDCD6, CADM1, PDP1, CDH17, CBX1, LEPROT, DGKZ, CTSB, LTBR, FGFR3, TGFBR2, SCGB1A1, DLX5, SLC38A1, SPRED2, SLC30A1, TSEN2, MAPK1,
USP47, TFRC, TRAF3, EPHA4, YES1, ANO1, GAS2L1, CHST2, HELLS, ATP6V1C1, ARID1A, KLHDC2, NNT, SWAP70, MAP3K5, CD151, SH3BP4, SSX2IP, CBX6, DEFA5, KMT5A, GSR, DGS2, ANKRD12, CNNM3,
CHD4, BDNF, FCER1A, JCHAIN, HAL, SLC2A2, TIMM13, PLA2G4A, EIF5B, PBX1, OLFML2B, PIK3CA, FIP1L1, TESK1, ITGB4, TMEM165, MAGEA1, MYOF, PID1, FNDC3B, COL4A5, CHST1, NR1H3

Link: https://ncbi.nlm.nih.gov/gene/51246
